Pemetrexed_SW 1271
Homo sapiens, Harmonizome dataset Tahoe Therapeutics Tahoe 100M Perturbation Atlas

Pemetrexed perturbation in SW 1271 cell line (Tahoe Therapeutics)

Set type: drug perturbation
Association: gene-drug perturbation associations by differential expression of gene following drug perturbation
Measurement: gene expression by RNA-seq

Increased expression (100):
- DERA (deoxyribose-phosphate aldolase)
- HSPA5 (heat shock protein family A (Hsp70) member 5)
- HOOK2 (hook microtubule tethering protein 2)
- CEP250 (centrosomal protein 250)
- MYH9 (myosin heavy chain 9)
- ABL1 (ABL proto-oncogene 1, non-receptor tyrosine kinase)
- HNRNPA1 (heterogeneous nuclear ribonucleoprotein A1)
- NBAS (NBAS subunit of NRZ tethering complex)
- DGKD (diacylglycerol kinase delta)
- VIM (vimentin)
- PRKCE (protein kinase C epsilon)
- PDPK1 (3-phosphoinositide dependent protein kinase 1)
- ERGIC3 (ERGIC and golgi 3)
- ALKBH5 (alkB homolog 5, RNA demethylase)
- FLNA (filamin A)
- RPL4 (ribosomal protein L4)
- DSE (dermatan sulfate epimerase)
- GIGYF2 (GRB10 interacting GYF protein 2)
- FTH1 (ferritin heavy chain 1)
- JMJD1C (jumonji domain containing 1C)
- RPL7 (ribosomal protein L7)
- COPG1 (coat protein complex I subunit gamma 1)
- FNDC3B (fibronectin type III domain containing 3B)
- GARS1 (glycyl-tRNA synthetase 1)
- PRELID2 (PRELI domain containing 2)
- XPO1 (exportin 1)
- ERO1A (endoplasmic reticulum oxidoreductase 1 alpha)
- SH3GL1 (SH3 domain containing GRB2 like 1, endophilin A2)
- CAPRIN2 (caprin family member 2)
- SEPTIN2 (septin 2)
- ADAM17 (ADAM metallopeptidase domain 17)
- HDLBP (high density lipoprotein binding protein)
- SDK1 (sidekick cell adhesion molecule 1)
- GPR107 (G protein-coupled receptor 107)
- XRN2 (5'-3' exoribonuclease 2)
- HBP1 (HMG-box transcription factor 1)
- MARCHF6 (membrane associated ring-CH-type finger 6)
- TAOK2 (TAO kinase 2)
- LPP (LIM domain containing preferred translocation partner in lipoma)
- FBXW2 (F-box and WD repeat domain containing 2)
- OLA1 (Obg like ATPase 1)
- RBPJ (recombination signal binding protein for immunoglobulin kappa J region)
- NUMA1 (nuclear mitotic apparatus protein 1)
- CMSS1 (cms1 ribosomal small subunit homolog)
- RAD23B (RAD23 nucleotide excision repair protein B)
- GPRC5A (G protein-coupled receptor class C group 5 member A)
- RPL14 (ribosomal protein L14)
- HILPDA (hypoxia inducible lipid droplet associated)
- PDGFA (platelet derived growth factor subunit A)
- PIKFYVE (phosphoinositide kinase, FYVE-type zinc finger containing)
- PARP8 (poly(ADP-ribose) polymerase family member 8)
- EEF2 (eukaryotic translation elongation factor 2)
- SYNCRIP (synaptotagmin binding cytoplasmic RNA interacting protein)
- MAP3K20 (mitogen-activated protein kinase kinase kinase 20)
- RBM27 (RNA binding motif protein 27)
- NACA (nascent polypeptide associated complex subunit alpha)
- YME1L1 (YME1 like 1 ATPase)
- ZMYND8 (zinc finger MYND-type containing 8)
- SEC13 (SEC13 homolog, nuclear pore and COPII component)
- SEC23A (SEC23 homolog A, COPII component)
- POM121 (POM121 transmembrane nucleoporin)
- HERC1 (HECT and RLD domain containing E3 ubiquitin protein ligase family member 1)
- UIMC1 (ubiquitin interaction motif containing 1)
- ARRDC3 (arrestin domain containing 3)
- BDP1 (BDP1 general transcription factor IIIB subunit)
- SMAD3 (SMAD family member 3)
- BIRC6 (baculoviral IAP repeat containing 6)
- CLASP2 (cytoplasmic linker associated protein 2)
- RNF213 (ring finger protein 213)
- CNOT2 (CCR4-NOT transcription complex subunit 2)
- PIK3C3 (phosphatidylinositol 3-kinase catalytic subunit type 3)
- TERF2IP (TERF2 interacting protein)
- INSIG1 (insulin induced gene 1)
- KDM3A (lysine demethylase 3A)
- RANBP3 (RAN binding protein 3)
- EDEM1 (ER degradation enhancing alpha-mannosidase like protein 1)
- DDX6 (DEAD-box helicase 6)
- PPP1R15A (protein phosphatase 1 regulatory subunit 15A)
- RELA (RELA proto-oncogene, NF-kB subunit)
- TMEM214 (transmembrane protein 214)
- PRKDC (protein kinase, DNA-activated, catalytic subunit)
- GTF2F1 (general transcription factor IIF subunit 1)
- NFE2L1 (NFE2 like bZIP transcription factor 1)
- DMXL2 (Dmx like 2)
- LRBA (LPS responsive beige-like anchor protein)
- MCL1 (MCL1 apoptosis regulator, BCL2 family member)
- INTS2 (integrator complex subunit 2)
- SCFD1 (sec1 family domain containing 1)
- ZBTB25 (zinc finger and BTB domain containing 25)
- AGFG1 (ArfGAP with FG repeats 1)
- ANGPTL4 (angiopoietin like 4)
- WDR20 (WD repeat domain 20)
- LMAN1 (lectin, mannose binding 1)
- UBE2E2 (ubiquitin conjugating enzyme E2 E2)
- TMEM41B (transmembrane protein 41B)
- SEC24A (SEC24 homolog A, COPII component)
- STK24 (serine/threonine kinase 24)
- FKBP10 (FKBP prolyl isomerase 10)
- ALG9 (ALG9 alpha-1,2-mannosyltransferase)
- SLC25A13 (solute carrier family 25 member 13)

Decreased expression (100):
GAPDH, TOP2A, CENPF, CD44, RBM39, PTMA, TPX2, ZC3HAV1, ATM, HSP90AA1, ANKRD28, GOLGA4, MT2A, MACF1, SLC38A2, YBX3, ANLN, LDHA, NAP1L1, KIF5B, CKAP2, SMC4, ITGA2, SPAG9, CALM1,
CALM2, MBNL1, PHF20, ERC2, ERBIN, ZBTB20, TMEM123, NUCKS1, ERC1, AP3B1, NFE2L2, PDE4D, RDX, IGF2, RPLP1, LMO7, AP2B1, IGF2BP3, ITGB1, MKI67, MIS18BP1, FBXL7, CKAP5, SQSTM1, PHF3,
NBEAL1, TAX1BP1, RPL15, SLC4A7, TBC1D5, DCBLD2, TAF1D, N4BP2L2, NAV2, RB1, NFAT5, POTEF, DST, H3-3B, PRR11, DEK, BCAS3, UACA, SEMA3A, ADGRG6, NKTR, SMURF2, ANKIB1, TMSB10, AFF4,
RSRC1, ANKHD1, POLR2A, TTC17, DENND4A, TAS2R14, FBXO11, MATR3, ATG7, SPDL1, CPNE1, ACTG1, VDAC1, ARL6IP1, TEAD1, PHLDB2, TXNRD1, EPB41L2, KIF4A, ZNF638, IL6ST, HMMR, TPR, ASPM, HMGA2
